Organism: Mus musculus
Source: Enrichr library RummaGEO DrugPerturbations 2025
Set type: genes differentially expressed after treatment with a drug or compound
Resource: https://rummageo.com/

Up-regulated or higher (180):
Mybpc2, Htr7, HLA-DMB, Cd22, Tnfaip2, LOC124904660, Osbpl5, Rnf43, Sdcbp2, Rab37, Shisa5, Arrdc1, Trim26, Slc26a2, Gimap8, App, Helz2, Rbl2, Ctso, Il13ra1, Dnase1l3, Gimap1, Ptpn13, Gmfg, Kif5c,
IFI27L2, Naaa, Unc13d, Map6, Akna, Cdc42ep3, Fli1, Parp14, Or2h2, Nod1, Cacng8, Plxnc1, Hgf, Grk2, Lax1, Srgn, Clstn1, C1qtnf6, Bmper, Arrdc4, Rigi, Dhx58, Fscn1, Nlrc5, Mppe1,
Dscaml1, Evi2b, Cxcr5, Sash3, Cend1, Cyp4v3, Clec9a, Irf9, Ptgdr2, Tjp2, Slc46a3, Apeh, Gsap, Mefv, Ube2l6, Enpp1, B3gnt5, Icosl, Reps1, Prps1l1, Ptger2, Sla, Eml3, Dock2, Penk,
Dscam, Itga4, Adcy1, Il10ra, Dennd1c, Ttc39c, Uba7, Sh3gl3, Arhgap30, Medag, Ntng2, Tyrobp, Lrp3, Rnasel, Inpp1, Mylip, Phactr3, Cd86, Swap70, Nfkbiz, Gpr155, Gsdmd, Cd1d1, Coro1a, Xaf1,
Ikzf2, Tbc1d2b, Sec11c, Batf3, Itgb7, Rtp4, Cep85l, Samd9l, Aim2, Hcst, Tmem140, Il1r2, Kcnj15, Actrt3, Isg20, Crppa, Tnfrsf8, HLA-DQA1, Trim36, Cd38, Tub, Cd84, Tmem63c, Ccdc17, Pon2,
Herc6, Tmem229b, Lrrk2, Rnf213, Tnfsf12, Rab19, Cacna1s, Hsh2d, Ffar1, Celsr1, Slc45a4, Il21, Sh3kbp1, Dtx1, Spp1, Adgre5, Plin2, Ttn, Stc2, Batf, Gpsm3, Pvrig, Pgap6, Irf7, Arhgap28,
Aak1, Nsmaf, Pgghg, ZNF35, Myo3b, Wls, Ccr1, Snx13, Tigit, Nedd9, Syt11, Aoah, Ermp1, Gcsam, Il10, Ppcdc, Ptpre, Ero1b, Rassf6, Parp10, Tnni2, Il15, Aifm2, Abhd2, Mall,
Gh, Dpp4, Ly6e, Cadm3, Trim21

Down-regulated or lower (1576):
A1cf, Aaas, Aacs, Aars2, Aarsd1, Aasdhppt, Abcb11, Abcd3, Abhd14a, Abhd18, Abitram, Abl1, Abl2, Acaca, Acad11, Acadm, Acadvl, Acbd6, Aco1, Acsl3, Acsl4, Acsl6, Actn1, Acvr1, Acvr1b,
Acvrl1, Acy1, Adam15, Adarb1, Adat2, Adcy9, Adgrl1, ADH1C, Adh4, Adh5, Adh7, Adipor1, Adipor2, Adora2b, Adpgk, Adsl, Aen, Agap1, Ago2, Agpat5, Ahctf1, Ahcy, Ak1, Ak4, Ak7,
Aldh18a1, Aldh4a1, Alg10, Alg13, Alg8, Als2cl, Amigo2, Ampd2, Amt, Amz1, Ankle1, Ankrd24, Ankrd27, Ankrd50, Ano1, Ap1m1, Ap1m2, Ap2a2, Ap5s1, Apip, Aplp2, Aqp3, Aqr, Arfgap2, Arhgap29,
Arhgap35, Arhgef17, Arhgef2, Arhgef9, Arid2, Arl5b, Armc6, Arnt, Ascc3, Ascl4, Asdurf, Atad2, Atad2b, Atf3, Atg2b, Atg9b, Atl3, Atosb, Atp11a, Atp11c, Atp1a1, Atp1b1, Atp6v0c, Atp6v1g1, Atp8b2,
Atrip, Atrn, Atrnl1, Atxn10, Atxn2, Atxn3, B3galt6, B4galt1, Bach2, Bbs1, Bbs5, Bbs9, Bcat1, Bcl2l1, Bcl2l13, Bcl9, Bclaf3, Bcorl1, Bdh1, Bdh2, Bdp1, Bicd2, Bicdl1, Bloc1s2, Bltp3a,
Bmp1, Bms1, Bnip3, Bod1, Braf, Bri3bp, Brme1, Btaf1, Bud13, Cadm4, Calr3, Camsap2, Cand1, Caprin2, Carf, Carm1, Casp7, Cbfa2t2, Cbx2, Ccdc107, Ccdc127, Ccdc138, Ccdc191, Ccdc22, Ccdc57,
Ccdc66, Ccdc77, Ccdc85b, Ccdc86, Ccdc90b, Cchcr1, Ccl20, Ccn1, Ccnt1, Ccr7, Ccr8, Cct4, Cd274, Cd28, Cd2ap, Cd40lg, Cd9, Cdc14b, Cdc40, Cdc7, Cdca7, Cdh23, Cdip1, Cdk2, Cdk5rap2,
Cdkl5, Cdkn1a, Cdr2l, Cdyl, Cebpz, Celsr2, Cep104, Cep152, Cep162, Cep170b, Cep295, Cep295nl, Cep43, Cep44, Cep83, Cep97, Cers5, Cggbp1, Champ1, Chchd6, Chd1, Chd4, Chek1, Chek2, Cherp,
Chid1, Chka, Chlsn, Chtf18, Chtop, Cinp, Cish, Ckap4, Ckb, CKMT1B, Clasp2, Clcn1, Clcn6, Clip2, Cln6, Clpp, Cluh, Cmss1, Cmtm4, Cmtm6, Cmtr2, Cndp2, Cnih3, Cnih4, Cnnm4,
Cnot10, Cnot11, Cnot3, Cntd1, Cog3, Cog6, Colec11, Colgalt1, Cops7a, Coq10b, Coq2, Coq4, Coq5, Coq9, Cox7a2l, Cpap, Cpsf1, Cpsf4, Crabp2, Creb3l2, Cry1, Cry2, Csnk1e, Csnk2a1, Csrnp1,
Csrnp2, Csrp3, Cst6, Ctc1, Ctdp1, Ctnna1, Ctnnal1, Ctnnb1, Ctps1, Ctr9, Ctsc, Ctsw, Cttn, Ctu1, Cul4b, Cul7, Cux1, Cyp11a1, Cyp1a1, Ahrr, Cyp1b1, Cyp46a1, Cyp51, D630045J12Rik, Dact3, Dag1,
Dbp, Dcaf1, Dcaf4, Dcaf8, Dclre1a, Dctd, Dctn1, Dctn4, Ddi2, Ddias, Ddr1, Ddx11, Ddx21, Ddx23, Ddx50, Ddx56, Dennd11, Dennd2c, Depdc5, Dgcr8, Dgkq, Dglucy, Dhcr24, Dhdds, Dhrs13,
Dhx30, Dhx32, Dhx33, Dhx37, Dhx9, Diablo, Diaph2, Dicer1, Dip2b, Dis3, Dkc1, Dnaja3, Dnajb5, Dnajc11, Dnajc18, Dnajc21, Dnajc28, Dnm1, Dnmt3a, Dnmt3b, Dot1l, Dpy19l4, Drc1, Dsn1, Dspp,
Dusp4, Dusp5, Dym, Dync2h1, Dync2i1, Dyrk3, E2f1, E2f6, Edc3, Eef1a1, Eef1b2, Eef1g, Eef2, Efcab7, Efcab8, Egr3, Ehmt1, Ei24, EIF2S3, Eif3d, Eif3e, Eif3f, Eif3h, Eif3i, Eif3k,
Eif3l, Eif4b, Eif4enif1, Eif5, Elovl7, Elp3, Elp5, Emc1, Enc1, Eno2, Epb41, Epb41l1, Epb41l2, Epop, Eprs1, Erc1, Ercc5, Ercc6, Ercc8, Eri3, Espn, Erf, Etfdh, Ets2, Evpl,
Exoc2, Exoc3, Exoc4, Exoc5, Exog, Exosc10, Exosc2, Ext1, Extl3, Ezh2, Fads1, Fam120c, Fam221a, Fam234b, Fam241a, Fam53c, Fancc, Fanci, Fasn, Fas, Fastkd1, Fastkd5, Fau, Fbf1, Fbl, Fbln1,
Fbxl19, Fbxo2, Fbxo30, Fbxo36, Fbxw11, Fdft1, Fdps, Fgf17, Fgf2, Fhip1b, Fhl3, Fitm2, Fjx1, Fkbp11, Fkbp1a, Fkbpl, Flrt1, Fmnl3, Fn3krp, Fnip1, Fntb, Fosl1, Fosl2, Foxj3, Foxk2,
Foxp1, Foxred2, Fpgs, Fra10ac1, Frrs1, Fto, Fut2, Fut7, Fxr1, Fxr2, Rufy3, Fyttd1, Gabpb1, Gadd45b, Gan, Gap43, Gapvd1, Gatad2b, Gatc, Gcat, Gclc, Gcm2, Rgs16, Gemin5, Gemin7,
Gfer, Gfod1, Ghitm, Gid4, Gid8, Gins2, Gipc1, Gja1, Gja5, Gk5, Glo1, Gls2, Gmfb, Gmpr2, Gnat2, Gnb1l, Gnl2, Gnl3, Gnpat, Gpatch4, Gpbp1, Gphn, Gphr, Gpn1, Gpr146,
Gpr161, Gps1, Grb7, Grifin, Grwd1, Gss, Gstz1, Gtf2ird1, Gtf3c1, Gtf3c4, Gtf3c6, Gtse1, Guf1, Hacd2, Hace1, Hagh, Hbegf, Hdac2, Heatr1, Hectd2, Heg1, Hemk1, Hibch, Hic2, Hivep3,
Hjurp, Hmgcl, Hmgcr, Hmgcs1, Hmgn1, Hnrnpll, Homer1, Cpd, Homer3, Hook1, Hoxd1, Hrh3, Hsd17b4, Hsd17b7, Hsdl2, Hsf2, Hspa4l, Hspe1, Hyal2, Iars1, Ibtk, Icmt, Id1, Idi1, Ier2,
Ier3ip1, Ifrd2, Ift25, Ift57, Ift88, Imp3, Igf2r, Igfbp4, Igsf8, Il17f, Il1a, Il2, Il24, Il2ra, Il9, Ilf2, Ilf3, Ilkap, Immp1l, Impa2, Impdh2, Inhba, Inka2, Insig1, Ints10,
Ints2, Ints3, Ints4, Ints7, Ipo4, Ipo5, Ipo9, Iqcb1, Iqgap3, Irf2bp2, Irf4, Irf6, Irf8, Irs2, Ism1, Itga10, Itgav, Itm2a, Bri3, Itpka, Itprid2, Jade3, Jak2, Jam3, Jaml,
Josd1, Jun, Jup, Kansl3, Kat7, Kcnf1, Kcnh2, Kcnh4, Elk3, Elk1, Kcnmb4, Kctd11, Kctd13, Kctd14, Kdm5c, KIAA0586, Kif1c, Kif3b, Kif7, Kifc3, Klc1, Klf10, Klf16, Klhl11, Klhl12, Klhl2,
Klhl22, Klhl7, Kntc1, Kpna1, Kras, Krcc1, Kxd1, L2hgdh, L3mbtl3, Lactb2, Lad1, Lamc3, Larp4, Lcat, Lct, Ldah, Ldhd, Ldlr, Lef1, Lekr1, Letmd1, Lhx6, Lig3, Tgs1, Lipe,
Lipg, Llgl1, Lmnb2, Lonp2, Lonrf3, Loxl4, Lrit3, Lrp11, Lrp5, Lrp6, Lrrc28, Lrrc42, Lrrc46, Lrrc58, Lrrc75a, Lrtm3, Lta, Lurap1, Lypd6b, Lyst, Lzic, Lztfl1, Lztr1, Lzts3, Maco1,
Macrod2, Maff, Bap1, Magi3, Mak16, Malt1, Maoa, Map3k13, Map3k7, Map4k4, Map7, Mapkapk3, Mapkbp1, Marcksl1, Mark4, Mars1, Mast2, Mbd4, Mboat2, Mboat7, Mcam, Mcfd2, Mcm8, Mcrip1, Mdc1,
Mdm4, Me2, Med14, Med18, Med22, Med8, Men1, Metap1, Mettl13, Mettl8, Mettl9, Mex3c, Mff, Mfhas1, Mfn1, Mfsd12, Mgme1, Mgst3, Mib1, Mipol1, Mix23, Mknk2, Mllt3, Mllt6, Mlst8,
Atr, Mmachc, Mmgt1, Mmp11, Mmut, Mnat1, Mob3b, Mov10, Mpc2, Mpg, Mphosph10, Mpp7, Mpzl1, Mpzl2, Mrpl14, Mrpl23, Mrpl30, Mrpl45, Mrpl50, Mrps17, Mrps25, Mrps5, Mrps6, Mrrf, Mrs2,
Mms19, Msh6, Msl3, Msmo1, Mta1, Mterf4, Mthfd2, Mthfr, Mtor, Mtr, Mtrr, Mttp, Mtx2, Muc2, Muc6, Mvd, Mybbp1a, Myh10, Myh15, Myo10, Myo19, Myo1a, N4bp2, Naa40, Naaladl1,
Nacc2, Naf1, Napa, Nbn, Ncapd3, Ncbp1, Ncbp2as2, Ncbp3, Ncf1, Ncoa4, Ncoa6, Ncs1, Ndc1, Ndrg2, Ndrg4, Ndufa6, Ndufaf5, Ndufb2, Necab3, Nedd4l, Nek1, Nek4, Nek8, Nemp1, Nenf,
Nfat5, Nfatc2ip, Nfkb1, Nfkb2, Nfx1, Niban2, Nicn1, Nin, Ninj1, Nipal1, Nit1, Nkrf, Nkx3-1, Nme4, Nmt2, Nob1, Noc3l, Noc4l, Nol11, Myc, Nol8, Nol9, Nolc1, Nop10, Nop14,
Nop2, Nop53, Notch2, Notch3, Npas2, Npat, Npc1, Npc2, Npepps, Nphp1, Nphp3, Nphp4, Npm1, Nppc, Npsr1, Nr2c1, Nr4a1, Nr4a2, Nr4a3, Nr6a1, Nrdc, Nrep, Nsa2, Nudt14, Nudt2,
Nudt8, Nup153, Nup155, Nup160, Nup210l, Nup214, Nup98, Nupr1, Nutf2, Nvl, Oat, Oga, Osbpl11, Osbpl2, Osgin2, Oxct1, P3h4, P4ha2, Pabpc1, Pabpc4, Pafah2, Paip1, Pank2, Papln, Pard6g,
Parp1, Pask, Pcbp2, Pcgf3, Pcgf5, Pcid2, Pcyox1, Pcyt2, Pdcd11, Pdcd7, Pde4a, Pde7a, Pde8a, Pdgfb, Pdha1, Pdia2, Pdlim4, Pdlim5, Pdpk1, Pdpn, Pdzd8, Pebp1, Pecr, Pelp1, Per2,
Pex11b, Pex5, Pfas, Pfdn1, Pgpep1, Pgrmc2, Phc3, Phf1, Phf10, Phf13, Phf6, Phgdh, Phlda1, Phlda3, Phldb1, Pias2, Pick1, Pidd1, Piezo1, Pigr, Pigz, Pim2, Pim3, Pip4k2a, Pip5k1a,
Pitrm1, Pja1, Pja2, Pkhd1l1, Pkmyt1, Pkn3, Pla2g4c, Pla2g4d, Pla2g4f, Plagl2, Plau, Pld6, Plekhf2, Plekhg4, Plk2, Plk3, Plk5, Plod2, Plod3, Plp2, Plscr2, Plscr3, Pmepa1, Pofut1, Polb,
Pold1, Poldip2, Pole, Polg2, Polr1a, Polr1b, Polr1c, Polr3g, POM121C, Pomgnt1, Pomt2, Pou2f3, Ppard, Ppfia1, Ppig, Ppip5k1, Ppm1a, Ppm1d, Ppm1f, Ppm1h, Ppme1, Ppp1r14c, Ppp1r16b, Ppp1r1b, Ppp2r1b,
Ppp2r3a, Ppp2r5d, Ppp5c, Pprc1, Praf2, Prdm10, Prdx5, Prepl, Mbp, Prickle1, Prim1, Prkci, Prkd3, Prlr, Prmt3, Prob1, Prokr1, Prpf8, Prps1, Prr18, Prr5l, Prrg4, Psd, Pskh1, Psme3,
Psme4, Psmg1, Psmg2, Psrc1, Pgf, Ptgfrn, Ptgir, Ptk2, Ptp4a3, Ptpdc1, Ptpn23, Ptpn3, Pus7, Pwp1, Pyroxd2, Qdpr, Qser1, Qsox2, Qtrt2, R3hdm1, Rab11fip3, Rab11fip4, Rab34, Rab6a, Rabep1,
Rabggtb, Rabl6, Rac3, Rack1, Rad50, Rad51ap1, Rad54b, Rala, Ralbp1, Ralgapa1, Ranbp10, Rars2, Rasgef1b, Rasl11b, Rassf3, Rbbp5, Rbfa, Rbm14, Rbm28, Rbm6, Rbms2, Rbpj, Rbpms2, Rcan1, Rcan3,
Rcbtb1, Rcc2, Rcl1, Rdh11, Rdx, Rel, Rela, Rem2, Retsat, Rev1, Rev3l, Rexo2, Rfng, Rgcc, Rheb, Rhno1, Rida, Rims3, Rint1, Rnase12, Rnf103, Rnf11, Rnf149, Rnf169, Rnf20,
Rnf208, Rnf8, Rnmt, Robo3, Rorc, Rp9, Rpgrip1l, Rpl10, Rpl10a, Rpl11, Rpl13, Rpl13a, Rpl14, Rpl15, Rpl17, Rpl18, Rpl18a, Rpl19, Rpl21, Rpl22, Rpl22l1, Rpl23, Rpl23a, Rpl24, Rpl26,
Rpl27a, Rpl28, Rpl29, Rpl3, Rpl30, Rpl31, Rpl32, Rpl34, Rpl35, Rpl35a, Rpl36a, Rpl37a, Rpl38, Rpl39, Rpl4, Rpl41, Rpl5, Rpl6, Rpl7, Rpl7a, Rpl7l1, Rpl8, Rpl9, Rplp0, Rplp1,
Rplp2, Rpp14, Rpp38, Rprd1b, Rps10, Rps11, Rps13, Rps14, Rps15, Rps15a, Rps16, Rps17, Rps18, Rps19, Rps2, Rps20, Rps21, Rps23, Rps24, Rps25, Rps26, Rps27a, Rps28, Rps29, Rps3,
Rps3a1, Rps4x, Rps5, Rps6, Rps7, Rps8, Rps9, Rpsa, Rpusd2, Rragd, Rrp1, Rrp12, Rrp1b, Rrp9, Rttn, Runx1, Ruvbl2, Rwdd4a, Rxylt1, Rybp, Sac3d1, Sack1e, Sack1g, Sacs, Samd1,
Samd4, Sardh, Sart3, Sbf2, Sc5d, Scaf11, Scap, Scarb1, Sclt1, Scmh1, Sdc3, Sde2, Sdhaf3, Sec31a, Sec61a2, Sema4c, Senp2, Senp3, Senp8, Septin9, SERF1B, Sesn2, Sestd1, Setd1a, Setdb1,
Sfrp2, Sgk3, Sgpp1, Sgsm2, Sgsm3, Sh3bp5, Shf, Shld2, Shq1, SIAH1, Simc1, Sin3a, Six1, Skil, Skp1, Slc11a2, Slc16a10, Slc16a3, Rfc1, Slc19a1, Slc19a2, Slc1a4, Slc20a2, Slc24a5, Slc25a1, Slc25a15,
Slc25a23, Slc25a25, Slc25a47, Slc29a1, Slc29a3, Slc2a6, Slc30a4, Slc34a3, Slc35a1, Slc35b4, Slc38a2, Slc39a10, Slc39a14, Slc39a8, Slc43a3, Slc44a1, Slc46a1, Slc4a11, Slc5a3, Slc5a6, Slc6a4, Slc7a1, Slc7a6, Slc9a2, Slc9a5,
Slc9a6, Slc9b1, Slc9b2, Slf2, Slx4, Smad2, Smad6, Smarcc1, Smg7, Smim13, Smim33, Smox, Smpd4, Smurf1, Smyd3, Smyd4, Smyd5, Snap47, Snapc2, Snapc4, Snrpd2, Snupn, Snx12, Snx27, Socs2,
Socs7, Sox12, Sp1, Spaca5, Spag9, Spart, Spatc1, Sphk1, Spice1, Spidr, Spin4, Spout1, Spry1, Spsb1, Sptan1, Sqle, Srcap, Srd5a1, Srebf2, Srek1, Srl, Srm, Srsf4, Ss18, Ssbp2,
Ssr4, Ssx2ip, St3gal4, St6galnac4, St8sia1, Stab1, Stard3, Stard4, Stard7, Stard9, Stat5a, Stat5b, Stk25, Stk38l, Stmn1, Stn1, Ston1, Stpg3, Strbp, Strn3, Stt3b, Suds3, Suox, Supt6, Surf2,
Sycp2l, Syde2, Syn1, Syngr2, Synrg, Syp, Tacc2, Taf1, Taf1a, Taf4, Taf4b, Taf5, Taf6, Tal2, Tamalin, Tanc1, Tapt1, Tarbp2, Tax1bp1, Tbc1d10b, Tbc1d13, Tbc1d15, Tbc1d16, Tbc1d19, Tbc1d24,
Tbc1d32, Tbca, Tcf19, Tcof1, Tctn3, Tdrkh, Tdrp, Tead1, Tecpr2, Telo2, Polk, Tent4a, Tent4b, Tent5a, Tesc, Tesk1, Tfap4, Tfrc, Tgfbr1, Tgfbr3, Tgif2, Thap11, Thap4, Them4, Thnsl1, Thop1,
Thra, Thumpd1, Tigd2, Timeless, Tiparp, Tjap1, Tlcd1, Tlk1, Tm9sf4, Tma16, Tmem109, Tmem11, Tmem120b, Tmem125, Tmem131, Tmem144, Tmem147, Tmem150a, Tmem161a, Tmem170b, Tmem184b, Tmem19, Tmem201, Tmem242, Tmem250,
Tmem35a, Tmem38a, Tmem70, Tmie, Tnf, Tnfaip1, Tnfrsf10b, Tnfrsf12a, Tnfsf4, Tnip2, Tnks, Tnni1, Tor1b, TP53BP2, Tpd52, Tpd52l2, Tppp, Tpr, Tprn, Traf4, Traf6, Trappc10, Treml2, Trib3, Trim28,
Trim32, Trip10, Trit1, Trmt1, Trmt10a, Trmt10b, Trmt11, Trmt5, Trmt61a, Trpc3, Trpc4ap, Trpm7, Trpt1, Trpv1, Tsen15, Tsen2, Tsg101, Tsga10ip, Tspan5, Tspan9, Tstd2, Ttc27, Ttc4, Ttc7b, Tti1,
Ttl, Ttll1, Ttyh3, Tubb6, Tube1, Tubgcp4, Tulp3, Tut1, Twnk, Txlna, Txn2, Txndc15, Txndc9, Txnl4a, Txnrd3, Tyro3, Uba1, Ubap2, Ubash3b, Ube2b, Ube2o, Ube2q2, Ube2r2, Ube4b, Ubqln1,
Ubqln4, Ubr3, Ubr5, Ubtd1, Ubtd2, Ubxn2a, Ufd1, Ufsp1, Uhmk1, Ulbp1, Umps, Unc13a, Ung, Uqcc2, Urb1, Usp12, Usp16, Usp2, Usp22, Usp24, Usp28, Usp3, Usp33, Usp36, Usp37,
Usp48, Usp49, Usp9x, Ust, Utp15, Utp18, Utp20, Utp25, Utp4, Vapa, Vdr, Vegfa, Vipr1, Vkorc1l1, Vps50, Vsir, Vwa1, Wars2, Wasf2, WASHC2C, Washc4, Wdhd1, Wdpcp, Wdr12, Wdr3,
Wdr33, Wdr35, Wdr46, Wdr54, Wdr55, Wdr70, Wdr90, Wfs1, Wnt10b, XNDC1N, Xpnpep3, Xpo4, Xpo5, Xpot, Xpr1, Xrcc1, Xrcc3, YAE1, Ydjc, Yeats2, Yif1b, Ylpm1, Zbtb21, Zbtb40, Zbtb41,
Zbtb5, Zc3h10, Zc3h8, Zcchc10, Zcchc9, Zcwpw1, Zdhhc8, Zfp106, Zfp2, Zfp28, Zfp280d, Zfp281, Zfp318, Zfp341, Zfp354c, Zfp365, Zfp410, Zfp422, Zfp473, Zfp593, Zfp598, Zfp62, Zfp622, Zfp637, Zfp639,
Zfp667, Zfp692, Zfp706, Zgrf1, Zkscan1, Zkscan17, Zmat3, ZNF251, ZNF438, ZNF449, ZNF605, ZNG1A, Znhit6, Zranb3, Zscan12, Zscan21, Zscan22, Zswim4, Zswim7, Zw10, Zzz3

Gene list: GSE145311 1 V 3 GLUTATHIONE MOUSE
Study: GSE145311
